Organism: Homo sapiens
Source: Harmonizome dataset LINCS L1000 CMAP CRISPR Knockout Consensus Signatures
Set type: gene perturbation
Association: gene-gene associations by differential expression of gene A following perturbation of gene B
Measurement: gene expression by L1000 assay

Increased expression (250):
PCNA, IFI6, RPS4Y1, PCCB, TMSB15A, LTF, BLTP2, EFHD1, ZIC1, KAZN, SPEN, MT1X, RXYLT1, SOX9, CD9, CXCL8, DRC9, CCND2, TOB1, CYTL1, CRIP1, MT1F, XPNPEP1, SLC5A6, ARID4A,
PLGRKT, CA2, NRN1, OXA1L, NCALD, ARPP19, CSTA, GPM6B, IFI27, POLE2, PIH1D1, RBM3, EIF1AY, IDH2, PRKAR2B, DACH1, KRAS, CCNB1IP1, H2AX, FAR2, GFAP, PLK2, TXNDC9, TUBA1A, ASB13,
CLU, SERPINA3, GPM6A, IFT46, NRIP3, MUC5AC, CXCL1, GMFG, BRD2, RHOB, MKKS, RAB13, NFIB, ZNF652, RPA3, GPX1, NCAN, COCH, SLC2A3, RFC5, CDC42, DNALI1, PIP, TYRP1, RARRES1,
SNRPB, F3, MLF1, ITGAE, MNAT1, GLB1L, SLC27A2, DNAJC6, ATP6V0E2, NME5, MICAL2, MAOB, MYO5C, C1orf115, SPA17, SUPV3L1, MS4A3, IFIT1, MT1G, PPM1H, CHI3L2, RPP40, FABP5, ATRN, SLC44A4,
SLC25A14, LSM2, CRK, COX7A2L, PCLAF, SELENOW, KDM5D, KRT10, UROD, PLAAT3, TCEAL9, HNRNPL, CYBA, MOK, TRIM8, CXCL6, TTLL1, NAV3, PRIM1, AKR7A2, ATP1A2, TRIAP1, ECI2, DCT, CDKN1B,
COX7A1, THYN1, CPB1, DET1, CCDC85B, NRCAM, LACTB2, TMEM45A, TUBB2A, NOP56, TPPP3, SRGN, S100A8, SOSTDC1, MT2A, CSRP3, PHYH, IFT20, MEAF6, PTPRN2, TCEAL1, EXT1, LSM1, IFI44L, NDUFA9,
BPHL, BTBD1, EFHC1, EEF1A2, SNCA, LSM5, DCXR, WIPI1, GYG1, SH3BGR, COX5A, TYMS, CXADR, HERPUD1, FUT8, MT1E, PROM1, WASHC3, PAPSS1, FCGR3B, FCGBP, GALNT1, POLB, DDIT3, CLEC11A,
NSL1, HMG20B, ALDH4A1, TUBB4A, POLR2G, ERVMER34-1, NNAT, CCNB2, DMAC2L, MT1H, ERCC1, TIMM17A, CIRBP, KRT23, APOD, LRRC23, LRRC8B, CRYM, APEX1, STT3A, CTBS, ARMCX6, SLC26A2, MAP1A, RPA2,
MT3, PRKAG1, MT1HL1, ADRA2A, CREG1, CXCL5, SMYD3, JAG1, TMEM231, LSM4, SCAND1, GNA11, PPIC, NFASC, SNRPB2, IFT52, BIRC2, BBX, GSTM3, COMMD8, UBR7, NEFH, DZANK1, MX1, ICA1,
TFRC, STAT5A, RELN, EVI2A, ISG15, SMYD2, PLA2G4C, PLAUR, NDRG2, CD52, EHHADH, BANF1, SNHG32, CHPT1, CHD7, HEY1, SNRPG, NKX3-1, DYNC2H1, LCN2, RBM4, ROGDI, NTS, BBOF1, CLCN4

Decreased expression (250):
XIC, TMEM176B, AREG, CPE, SORL1, POSTN, RGS5, CEACAM6, MGLL, TMEM176A, SNX7, TNFRSF21, AMIGO2, IGF2BP3, LAMB3, DIPK1A, ECM1, GPX3, TIMP3, IL18, MPZL2, C3, KLK10, AKR1B10, SCEL,
OPN3, AHNAK2, AKR1C2, COL15A1, ZFAND5, AKR1C1, OSBPL3, DENND1B, MALL, CRYBG1, DAPK1, SMC1A, TFPI, FABP4, GPRC5A, LPCAT1, ACTC1, CDA, WT1, SUCLA2, SCNN1A, IFI16, ETS2, KLK11, SPINK1,
COL4A6, KANK1, CD55, ATP1A1, AOC1, ENPP2, SLC2A5, NT5E, ELK3, UPP1, FILIP1L, MET, HOXB6, RNF128, TIMM9, MATN2, RASA4, ANKS1B, SOX17, PSCA, RBMS1, DOCK9, SLC7A11, APOLD1, AHR,
TXNIP, CLIC2, SFTPB, SGCE, SC5D, TFPI2, SPRY1, MYOF, MYH11, ANGPTL4, PLAGL1, ANKRD10, OLR1, DMTF1, SLC9A6, CTSZ, DMD, MTUS1, RGS13, TMPRSS11E, NECTIN3, EMC2, DSG2, SLC39A8, GULP1,
RBPMS, CH25H, COL5A1, IGF1, GPX2, TNNT1, DYNLL1, DPYD, HMGCS2, MARCKS, CDKN2A, SFRP1, SERINC1, TNS3, PFKP, BHLHE41, CYP2J2, ACO2, MECOM, AKR1C3, RGS17, CALD1, EREG, IFRD2, FGFBP1,
RALBP1, CST1, MEIS2, TRAM1, ITIH5, ZBTB35, ACTG2, GPR87, COXFA4L2, NDRG1, SMARCA1, MITF, SDC2, HLA-DPA1, S100P, SAMD9, ABCC4, TSPAN7, HSPA1A, ESRP1, KYNU, CASP10, GEM, PLS1, SNX13,
CTSL, RBM26, GPNMB, NKX2-1, PLPP1, FOXF1, OGN, STOM, CFI, TMPRSS4, OSMR, TPBG, NCOA2, HAND2-AS1, STON1, FGL2, BASP1, RBM47, PNN, LGALS3BP, USP32P2, ELL2, DSG3, LPIN1, PRDM1,
CALB1, ECPAS, CD99, NELL1, L1TD1, TJP2, CLIC5, NR3C1, RUNX1T1, DHRS9, SLC4A7, EPS8L2, FZD5, EGR3, KDR, CNN1, TNNC1, F2RL1, COLEC12, DTX4, ABCC3, PKD2, MAP4K3, TGFB1, EHD3,
RAP1GAP2, SHCBP1, SLC6A14, WDR6, SMAD7, TFAP2C, CLIC4, OSBPL10, FOXO1, GPATCH8, HLA-DRB1, GREM1, CDS1, LOC105375355, SERPINB5, GAS6, PDZD2, ZBED2, PGAM1, COL5A2, TTN, UBXN4, CSF1R, HAS2, TNFRSF17,
CDIPT, SUSD5, CANX, SERPINB9, S100A10, CLEC2B, MED13, CXCL9, PAEP, GRAMD1C, NSDHL, CLIC3, XPO1, IVL, TP53BP2, SNAI2, HTRA1, SLC7A5, USP9X, CEP43, ARHGEF18, CDC42EP3, HNRNPH3, HPGD, NFE2L2

Gene list: PRKAB2
protein kinase, AMP-activated, beta 2 non-catalytic subunit. The protein encoded by this gene is a regulatory subunit of the AMP-activated protein kinase (AMPK). AMPK is a heterotrimer consisting of an alpha catalytic subunit, and non-catalytic beta and gamma subunits. AMPK is an important energy-sensing enzyme that monitors cellular energy status. In response to cellular metabolic stresses, AMPK is activated, and thus phosphorylates and inactivates acetyl-CoA carboxylase (ACC) and beta-hydroxy beta-methylglutaryl-CoA reductase (HMGCR), key enzymes involved in regulating de novo biosynthesis of fatty acid and cholesterol. This subunit may be a positive regulator of AMPK activity. It is highly expressed in skeletal muscle and thus may have tissue-specific roles. Multiple alternatively spliced transcript variants have been found for this gene. [provided by RefSeq, Jul 2013] (NCBI Entrez Gene Database, 5565)
Link: https://ncbi.nlm.nih.gov/gene/5565
